Set: Catharanthine
Species: Homo sapiens
Database: Enrichr library LINCS L1000 Chem Pert Consensus Sigs
Set type: genes differentially expressed after treatment with a drug or compound
Resource: https://maayanlab.cloud/sigcom-lincs/#/Download

Up-regulated or higher (245):
LAMA4, PLEKHM1, GNPTAB, RPL35, JCHAIN, SOX17, NEBL, CD52, COLEC12, PSIP1, SERPINB9, MMP3, ATP8A1, TBC1D16, ATP9A, ELOVL5, HSPD1, SET, DDX3Y, POU2AF1, UBE2J1, RBP4, EMP1, RPL26, PON1,
HGD, NOTCH1, WASHC4, SEL1L3, DENND1B, HMGB3, EPHB2, CKB, GYPC, NMU, RPL35A, TMEM131L, CD177, CEMIP, EIF1AY, RGS3, JPT1, UNC13B, PITPNC1, PSAP, FGF13, TSPYL5, PRUNE2, LEFTY1, MUC2,
PLAC8, CHAC1, HMGA1, SORBS2, LPXN, RIPOR2, IRF8, XPO7, PPP1CB, MAOA, TFDP2, ZNF451, ST6GAL1, CD59, COL6A1, TRAPPC6A, GJA1, LGALS3, ADH5, CTSZ, AOC1, SMIM8, CDO1, PAGE4, SLC25A3,
NAP1L1, FOXG1, YWHAQ, DLD, ID1, NBL1, ARMCX1, PTEN, RPS6KA2, ZNF232, TSC22D1, G3BP1, RARRES2, GPM6B, CNOT2, NKX2-1, LTA4H, SSR4, OAT, MT1G, FGF2, ADGRG6, PLOD3, ZDHHC4, FBLN5,
ALDH1A2, FOLR1, SCUBE2, UBQLN2, EPCAM, DEPP1, CHRDL1, CSGALNACT1, MRPS16, SCNN1A, MFAP2, TMEM158, TUBB2B, MT1H, LPL, ALDH5A1, HEY1, C1QA, MLF1, RAB3B, LCP1, CWH43, STAC, PDLIM4, CCSER2,
CLDN3, USP9Y, CLCA1, WFDC2, ATP1A2, ISG20, CUX2, MAGEA11, CX3CL1, LTB, MT1F, TGM2, ID3, PELI1, ASRGL1, SIDT1, UGP2, CEP57, TAX1BP3, L1TD1, CEMIP2, RGS10, ODC1, PNRC1, PPP2R5C,
ITM2C, RFTN1, SLC1A1, KDM5D, CDC42, CLIC5, IFITM2, SIAH2, STC1, FKBP11, ESR1, ZNF277, NCK1, CPM, CYB5R2, HINT1, ARPC1A, MT1E, BMP6, SLC12A7, GSTP1, ADIRF, GPA33, RGCC, NES,
MSX1, PON2, MME, RND1, C6, IL13RA2, TCIM, TNFRSF11B, ZEB1, USP48, MAOB, CCN2, SERPINF1, CORO1A, NPDC1, SLC2A5, NUP37, LCK, OAZ1, CFI, IFITM1, MAP2K6, CS, SLC15A2, RUBCNL,
PPA1, CD9, DDOST, OLFM4, SEH1L, MT1M, ANXA1, CLDN7, ZNF302, TBX3, HSD17B12, HEBP1, MZB1, SERPINA3, ANOS1, IGF1, SPON1, DNTT, ADK, TRIP6, LAMP3, PXDN, RASA1, SCD, NNT,
MSMB, CTSB, CRYBG1, MIA3, CDH1, CDV3, HNMT, MAMLD1, MT1HL1, SLC25A5, MOXD1, GABRP, QDPR, CSRP1, MDFIC, HSPA8, RAB13, PDCD10, F3, ANG

Down-regulated or lower (249):
RCAN2, MYRF, DHRS2, FZD6, HAL, PLK2, SCPEP1, SLC4A2, VAV3, COL15A1, KAZN, BAMBI, LMO2, CEACAM6, GASK1B, DLK1, FOSL2, DEGS1, ABCC3, CST4, CDH11, MKNK1, ACSL1, PSCA, PSEN1,
PLAGL1, ALDH3A1, FCER1A, MSL1, MFAP3L, NBPF10, MICB, COL5A2, HSD17B2, SPRR1B, CALML5, IGSF6, GPRC5B, PCNA, EIF2S3, TSPAN4, DKK1, TCN1, KLF4, ENC1, IFI6, GRB14, CPA4, PPP4R3A, DYNLRB1,
YBX3, CFD, ZRSR2, ITM2A, FGFR3, CITED2, COXFA4L2, MXRA5, BTN2A1, S100A8, RBM47, MAFB, PLOD2, MX2, S100A9, GATA2, SLC35F2, CXCL10, CST7, HOPX, SGK1, COL5A1, PIP4K2C, EREG, ELOVL1,
IGSF3, SCGB2A2, LONP1, PLAAT4, PRR4, AKR1B10, KCNJ15, IFIT1, HLA-DMA, S100P, NVL, TNNI2, KLF2, INAVA, TRIB3, ERMP1, ZNF395, PDPK1, MEIS1, JUP, ASPH, HHEX, RNASE2, SNAP25, SERPINB2,
HSPA1A, CXCL11, LOXL2, ACOX2, IL1RN, TNFSF10, RGS2, IFI44L, KDM6A, EMP3, S100A7, TLK2, HSPA6, STAR, RORA, TUFT1, KRT17, OAS1, TOX3, SULT1C2, F13A1, RNF128, MFAP5, SMC1A, PFN2,
GSTM3, MOAP1, SMARCD3, CANT1, MUC5AC, F2R, SPRY2, RAB32, GPX2, FLG, DTX4, SLC35A2, TGFB1, SLC75A1, NPRL2, GOLM1, AHR, PLP2, EPB41L1, AREG, NR4A2, HAT1, TP63, TMEM87A, ARHGDIB,
TIMM22, MORC4, TIMM9, HILPDA, ANXA9, CA12, IFIT2, PDGFC, HOMER3, SFN, LYPD3, NUP62, FBN2, TRAPPC3, LIMK2, NR2F6, WT1, CSTA, LAPTM4B, TNFAIP6, DSC1, CXCL14, GLI2, S100A12, XAF1,
PLXDC1, ADM, CCNB1, SOWAHC, KRT7, CCN1, ITPRID2, CCL5, MGAM, MRPS15, OASL, KCNJ16, CRISP3, SPAG1, TREM1, KRT10, SCARB2, ARHGAP29, SLBP, GPATCH8, COL11A1, ATP6V1D, THBS2, NPIPB3, TPSAB1,
AADAC, MBP, MNDA, F2RL1, CLCA2, LY6E, THBS1, HNRNPL, ANXA10, HERC5, PTGS2, FCN1, HIP1, CXCL8, RABEP2, PCDH17, GATA6, DDX3X, TMEM45A, FZD2, GBP1, PNMA2, UGCG, COL4A5, IFIT3,
ZBTB18, PHLDA1, DMD, GPR183, OAS3, VCAN, CPVL, FPR1, PTGER3, FCGR2A, NTS, ITGAV, SLC6A3, STUB1, CA2, JMJD6, TPSB2, CD86, CDH2, KRT2, SOAT1, CYP2J2, RFX5, GOLGA8A
